Organism: Homo sapiens
Source: Harmonizome dataset RummaGEO Gene Perturbation Signatures
Set type: gene perturbation
Association: gene-gene perturbation associations by differential expression of genes across RNA-seq samples from NCBI GEO
Measurement: gene expression by RNA-seq

Increased expression (1140):
A2M AAMP ABCA2 ABCC5 ABHD14B ABHD4 ABHD5 ABLIM1 ABTB2 ACAA1 ACTG2 ACTR10 ADAM12 ADAMTS1 ADAMTS14 ADAMTS2 ADGRG4 ADIPOR1 ADPRM ADRA2C ADRB2 ADSS1 ADTRP AEN AFF1
AGPAT1 AGTR1 AHNAK2 AIG1 AK4 AKIRIN1 ALDH1L2 ALDH2 ALDH3B1 ALG1 ALPK2 ALS2CL AMIGO2 AMPD3 AMY2B ANAPC13 ANGPTL2 ANGPTL4 ANGPTL8 ANKRD1 ANKRD37 ANKZF1 ANO10 ANPEP ANXA4
AP2A1 AP2M1 AP5Z1 APLP1 APLP2 APMAP APOBEC3C APOL2 APOL6 ARF4 ARFIP2 ARHGAP22 ARL4C ARLN ARMC12 ARMCX3 ARMH4 ARRDC4 ARV1 ASNS ASS1 ATAD1 ATF6B ATG9A ATP13A1
ATP6AP1 ATP6AP2 ATP6V0A1 ATP6V0A4 ATP6V0C ATP6V0D1 ATP6V0E1 ATP6V1D ATP7B B3GAT3 B4GALT7 BACE2 BBS2 BBS4 BCAP31 BCAR3 BCL2L1 BECN1 BLCAP BLOC1S2 BLZF1 BMP1 BMP2 BMPER BNIP3
BNIP3L BRK1 BSCL2 BSDC1 BSG BTBD19 BTG2 BTN2A2 C10orf90 C14orf119 C19orf33 C19orf38 C1orf198 C1orf216 C2orf92 C5AR1 C5orf15 C5orf46 C6orf89 CABIN1 CALCOCO1 CALM2 CAMK2D CAMK2G CAMKK2
CAMTA2 CAP1 CAPN2 CARD9 CARNS1 CARS1 CASK CASP3 CBARP CC2D2B CCDC127 CCDC184 CCDC62 CCDC80 CCDC9B CCL2 CCM2 CCN2 CCND1 CCND2 CCNG1 CCPG1 CD151 CD163L1 CD164
CD46 CD63 CD68 CD81 CD9 CDC16 CDC42EP3 CDCP1 CDH10 CDIP1 CDIPT CDKN2A CDKN2B CDPF1 CDV3 CELA1 CELF2 CEND1 CEP170B CEP250 CERCAM CERS6 CES2 CFAP70 CFAP96
CGREF1 CHAC1 CHIC2 CHPF CHPF2 CHST7 CITED2 CKAP4 CLCA2 CLCN7 CLDN1 CLIP3 CLIP4 CLN5 CLN8 CLPTM1 CLPTM1L CLSTN2 CMBL CNIH3 CNTN1 COL11A1 COL1A1 COL1A2 COL4A5
COLEC12 COLGALT1 COQ8A CPA4 CPE CPLANE1 CPM CPPED1 CPQ CR1 CRAT CREG1 CRY2 CSGALNACT2 CSMD2 CSMD3 CTBS CTF1 CTSA CTSB CTSD CTSO CTTN CYB561A3 CYB5D2
CYB5R1 CYB5R3 CYLD CYP26B1 CYP2U1 CYSTM1 CYTL1 DAB2 DACT3 DAGLB DAPK3 DCAF8 DCAKD DCBLD2 DDIT4 DDRGK1 DEDD2 DENND10 DENND4A DGKA DHCR7 DHRS1 DHRS7B DIRAS1 DKK3
DLG1 DNAH1 DNAI3 DNAJB4 DNASE1L1 DNASE2 DOCK6 DOK7 DPP4 DPP7 DPYS DPYSL4 DRAM1 DUOX1 DUSP3 DUSP6 DVL3 DYNC1LI2 DYNLT3 DYRK1B DYSF ECE1 EDA2R EDEM2 EDEM3
EDN1 EEF1A2 EFHC1 EFNB1 EGFL7 EHD1 EI24 EIF2AK4 ELL2 ELOVL1 ELP2 EMC10 EMC3 EMC7 EME2 ENC1 ENG ENO2 EPG5 EPRS1 EPS8L2 ERC2 EREG ERGIC1 ERGIC3
ERO1A ETFB EVI5L EXT2 EXTL1 F2RL2 FAM162A FAM219A FAM219B FAM222B FAM234A FAM50A FAM8A1 FAN1 FASN FAT1 FBLN2 FBLN5 FBXL16 FBXL8 FBXO2 FBXO42 FDXR FER1L6 FGF1
FGF11 FGGY FHL2 FILIP1L FITM2 FKBP10 FKBP15 FKBP1A FKBP8 FLCN FLG FLRT2 FLYWCH1 FMN1 FNDC4 FOXD1 FUCA1 G6PC3 GAA GABARAPL1 GABARAPL2 GALNT11 GALNT15 GALNT18 GALNT3
GALNT5 GAMT GARS1 GAS6 GATD1 GBA1 GBE1 GDE1 GDF15 GFPT1 GINM1 GIPC1 GJA3 GLB1 GLI4 GLIPR1 GLIPR2 GLMN GLTP GM2A GNAI2 GOLGA1 GOLGA3 GOLGA8A GOLGA8N
GOLM2 GPAA1 GPC1 GPR108 GPR155 GPR20 GPSM1 GPT2 GRIA3 GRIN3B GRINA GRN GSN GYS1 H1-2 H2AC19 H2AC6 H2BC11 H2BC12 H2BC14 H2BC21 H2BC4 H2BC5 H3-7 H3C7
H4C15 HAPLN1 HAS2 HBB HCFC2 HCN2 HDAC10 HEATR5B HEBP1 HECTD2 HERPUD1 HEXA HEXB HHAT HIF1A HIF1AN HLA-A HLA-E HM13 HMOX1 HMOX2 HOOK2 HOXC9 HPS1 HRNR
HS1BP3 HS3ST1 HSD11B1L HSF1 HTRA1 ICAM1 IDS IDUA IER5 IFIT2 IFITM5 IFNAR1 IFNGR1 IGDCC4 IGFBP2 IGFBP3 IGFBP4 IGFBP5 IGFBP7 IL10RB IL13RA1 IL1B IL20RA IL20RB INAFM2
INKA2 INPP4B INTS3 IP6K2 IPO13 IRAK1 IRS2 ISCU ITFG1 ITGA3 ITGB5 ITM2B ITM2C ITPR1 JAG2 JKAMP JUN KCNAB2 KCNC3 KCTD11 KCTD4 KCTD5 KDELR3 KDM4B KDM4C
KDSR KHDC4 KIAA0319L KIAA0930 KIAA1191 KIAA2013 KIF1C KIF5A KIF9 KLC1 KLF14 KLF2 KLHDC7B KLHL18 KLHL21 KLHL36 KRT18 KRTAP11-1 KRTAP2-3 KTI12 L1CAM LAMB1 LAMC2 LAMP1 LAMP2
LAMTOR1 LAPTM4A LCN1 LDHA LDOC1 LENG8 LEPROT LGALS3BP LGMN LIMK2 LINC02762 LMAN2 LMBR1 LMCD1 LMF1 LMF2 LNPK LOC102724428 LOC102724560 LOC112694756 LOX LOXL1 LOXL4 LPCAT2 LPIN1
LRP6 LRPAP1 LRRC17 LRRC32 LRRC41 LRRN1 LRSAM1 LTBP1 LTBP3 LURAP1L LYPD1 LYPLAL1 LZTR1 LZTS3 MAMDC2 MAN1B1 MAN2B1 MAN2B2 MANBA MAP1LC3A MAP1LC3B MAP3K7CL MAPK11 MAPK8IP2 MAPK8IP3
MAPRE3 MARCHF2 MARK4 MARS1 MBOAT7 MEAK7 MEGF10 MEST MFAP2 MFAP5 MFGE8 MFSD1 MGRN1 MICA MIEF2 MIMS2 MINK1 MMP1 MMP14 MMP24OS MMS19 MN1 MNMIP1 MOGS MOK
MPP2 MPZL1 MRAS MROH1 MT1X MTCH2 MTFR1L MUC1 MVP MXD4 MXI1 MXRA7 MYADML2 MYCBP2 MYL5 MYL9 NABP1 NACC2 NADK NADSYN1 NAGLU NAPSA NARS1 NATD1 NBR1
NCOA4 NCSTN NDFIP2 NDRG1 NDRG3 NDST1 NDST2 NDUFB10 NDUFV3 NEDD4L NEK10 NEK6 NEK9 NFE2L3 NID2 NIPAL3 NISCH NLGN4X NNMT NOG NOL3 NOMO1 NOMO2 NPAS1 NPC1
NPC2 NPEPPS NPTN NPTXR NR2C1 NRBP2 NRG1 NTF3 NTM NTN4 NTSR1 NUAK1 NUCB1 NUDT22 OCIAD2 OGFRL1 OGT OPCML OPN3 OPRL1 OPTN ORAI3 ORMDL3 OS9 OSMR
OSR1 OSR2 OSTM1 OVGP1 OXA1L P3H1 P3H3 P4HA1 P4HA2 P4HB PAG1 PALM PALM2AKAP2 PAMR1 PAPPA PAQR7 PARD6G PARVA PBXIP1 PCBD1 PCDH10 PCDHGB3 PCDHGB5 PCYOX1 PCYOX1L
PDCD1LG2 PDCD4 PDE1C PDGFRL PDIA5 PDK2 PDLIM2 PDPK1 PDZD7 PERP PFKL PFN2 PGAM4 PGAP6 PGK1 PGM1 PGM3 PGPEP1 PGRMC1 PGRMC2 PHLDA3 PHLDB2 PI4KB PIDD1 PIGG
PIK3IP1 PIK3R2 PIK3R3 PINK1 PIP4K2C PKIB PKM PKP2 PLA2G12A PLA2G15 PLA2R1 PLAGL1 PLAT PLAU PLBD2 PLCD3 PLD3 PLEKHG5 PLEKHM2 PLIN3 PLK2 PLK3 PLOD1 PLOD2 PLOD3
PLPPR2 PLXNA3 PLXNB1 PLXNB2 PLXNB3 PMP22 PMPCA PNMA2 POFUT2 POLR2L POLR3GL POMGNT1 POMT2 PORCN POTEC PPFIA4 PPIC PPME1 PPP1R14A PPP2R5B PRAG1 PRDX4 PRICKLE1 PRKAG1 PRKCH
PRKCI PRKCSH PRMT2 PRNP PROSER2 PRPS1L1 PRR5L PRRG1 PRSS23 PRUNE2 PSAT1 PSD3 PSENEN PSKH1 PSMD5 PSPH PSTPIP2 PTCHD4 PTDSS2 PTGES2 PTHLH PTPRM PTPRU PTTG1IP PVR
PYGL QPCTL QSOX1 RAB11A RAB11FIP5 RAB1A RAB1B RAB40B RAB5B RAB6B RABL2A RALA RALGDS RANBP3L RAPH1 RBCK1 RBPJ RCAN1 RCN1 RECK REEP2 REEP3 REEP5 RER1 RETREG2
RETSAT RFPL4A RGMB RGS5 RHBDD1 RHBDD2 RHBDF1 RHBDL2 RHOB RHOD RHOJ RHOQ RIOK3 RNASEK RND3 RNF10 RNF167 RNF170 RNF187 RNF213 RNF215 RNMT RNPC3 ROGDI RPN2
RRAD RRAGA RRAGB RRAGC RRM2B RRS1 RSU1 RTL8C RTN4 S100A11 S1PR1 SAMD9L SARAF SARS1 SCAMP1 SCAMP3 SCAMP4 SCD5 SCGB1D1 SCN2A SCN8A SCO2 SDC1 SDC4 SDCCAG8
SDF2 SDF4 SEC14L2 SEC31A SEC31B SEC61A1 SEC62 SEL1L3 SELENOT SELENOW SEMA3C SEMA5A SEMA7A SERINC1 SERINC3 SERPINA3 SERPINA9 SERPINB7 SERPINE1 SERPINE2 SERPINI1 SESN2 SESN3 SEZ6L2 SFTPA2
SFXN3 SGK1 SGMS2 SGPP1 SGSM3 SH2D4A SH3BGRL3 SH3BP5 SH3BP5L SH3PXD2A SHC1 SHISA5 SHOX2 SHROOM2 SHROOM3 SIAE SIDT2 SIL1 SIRPA SIRT2 SKIC2 SLC10A3 SLC12A4 SLC12A9 SLC16A3
SLC1A1 SLC22A23 SLC22A4 SLC25A1 SLC25A20 SLC2A1 SLC2A2 SLC2A8 SLC30A1 SLC33A2 SLC35A2 SLC35B2 SLC35E1 SLC35E3 SLC35F5 SLC35F6 SLC38A1 SLC38A10 SLC39A13 SLC39A7 SLC39A9 SLC41A2 SLC43A2 SLC4A11 SLC6A9
SLC8A3 SLC9A1 SLIT3 SLITRK6 SLPI SMPD1 SMURF2 SNAPC3 SNAPC4 SNRNP70 SNX2 SORT1 SP100 SP140 SP8 SPARC SPATA18 SPATA20 SPOCK1 SPPL2B SPRYD3 SQOR SRD5A3 SRPRB SRPX
SRPX2 STAC STARD5 STAT3 STAT6 STOML1 STUB1 STX12 STX1B STX6 STXBP1 STYK1 SUGCT SULF2 SULT1B1 SULT4A1 SUMF1 SUMF2 SUSD6 SVEP1 SYCP2 SYF2 SYNC SYNGR2 SYTL2
SYTL5 TAB3 TAC4 TADA3 TAF13 TAF7L TAX1BP1 TBC1D17 TBC1D2 TBC1D8B TBX10 TCAF2 TCEA2 TCTA TCTN1 TCTN3 TEF TENM2 TENM4 TES TEX264 TG TGFA TGFB2 TGFBI
TGFBR2 TGFBR3 TGM2 THBD THBS1 THY1 TIMM22 TIMP1 TIPE3 TLL2 TM2D2 TM9SF2 TM9SF4 TMBIM1 TMCC1 TMCO1 TMED10 TMED3 TMED9 TMEM115 TMEM120A TMEM120B TMEM127 TMEM129 TMEM131
TMEM134 TMEM158 TMEM161A TMEM171 TMEM175 TMEM179B TMEM184C TMEM187 TMEM205 TMEM259 TMEM35B TMEM40 TMEM45A TMEM50A TMEM59 TMEM63B TMEM80 TMEM9B TMOD2 TMTC1 TNFAIP1 TNFRSF10D TNFRSF21 TNFSF15 TOM1
TOM1L2 TOR1B TP53INP1 TPBG TPRG1L TRADD TRAM1 TRH TRIM22 TRIM23 TRIM25 TRIM35 TRPV2 TSC2 TSC22D3 TSPAN11 TSPAN31 TSPAN4 TSPAN5 TSPAN9 TSPO TSTD1 TUBA4A TUFT1 TUSC2
TXNIP UACA UBALD1 UBE2V1 UBL3 UBXN6 UCHL1 UFM1 ULBP1 UNC13A UROS VAT1 VEGFA VEGFB VIM VIPAS39 VKORC1 VLDLR VMA22 VOPP1 VPS13C VPS26B VPS39 VTI1B WBP1L
WBP2 WDCP WDR26 WFS1 WIPI1 WIPI2 WLS WSB1 XIRP2 XPC XRCC4 YBX3 YIF1B YIPF3 YKT6 YPEL2 YPEL5 ZBTB47 ZDHHC24 ZDHHC8 ZDHHC9 ZER1 ZFAND3 ZFC3H1 ZFP36L1
ZFTRAF1 ZFYVE1 ZFYVE19 ZNF219 ZNF25 ZNF419 ZNF432 ZNF512B ZNF622 ZNF668 ZNF789 ZNFX1 ZPLD1 ZSCAN18 ZSWIM6

Decreased expression (1347):
ABCA5, ABCE1, ABI2, ABI3, ABRACL, ACADM, ACSL3, ACTG1, ACTL6A, ACTR3, ACTR3B, ADAMTS3, ADAMTS6, ADARB1, ADARB2, ADGRA3, ADGRL4, AEBP1, AGO4, AGPAT4, AGPAT5, AHI1, AK1, AKT1, ALG10B,
ALMS1, ALYREF, AMTN, ANGPT2, ANKRD18B, ANKRD28, ANKUB1, ANLN, ANO8, ANP32A, ANP32B, ANP32E, ANXA10, AP1S2, APCDD1L, APOBEC3B, APOE, ARAP3, ARHGAP11A, ARHGAP19, ARHGAP33, ARHGAP6, ARHGDIB, ARHGEF1, ARHGEF11,
ARHGEF16, ARHGEF40, ARID2, ARID3B, ARL13B, ARL5B, ARL6IP1, ARPC5, ARPIN-AP3S2, ARRB2, ARSJ, AS3MT, ASF1A, ASF1B, ASPM, ASRGL1, ATAD2, ATAD3A, ATAD3B, ATF5, ATIC, ATL2, ATN1, ATOH8, ATP11C,
ATP13A3, ATRIP, AURKA, AURKB, B3GNT5, B4GALNT4, B4GALT6, BARD1, BCL2, BCL2L11, BCL2L12, BCL7A, BDKRB1, BDNF, BGN, BIRC2, BIRC5, BLM, BMAL2, BRCA1, BRIP1, BRIX1, BTG3, BTN3A3, BUB1,
BUB1B, BUD13, BZW1, C11orf58, C12orf75, C18orf54, C1orf21, C1QL1, C21orf58, C2CD5, CA2, CACNB3, CACYBP, CALM1, CAMKK1, CAMTA1, CAPN10, CARD11, CARD6, CARHSP1, CAV1, CBFB, CBX1, CBX3, CBX5,
CCAR1, CCAR2, CCDC112, CCDC150, CCDC18, CCDC34, CCDC50, CCDC59, CCDC88C, CCNA2, CCNB1, CCNB2, CCNE2, CCNF, CCNH, CCNJ, CCT2, CCT5, CCT6A, CCT8, CD274, CD52, CDC20, CDC23, CDC25A,
CDC25B, CDC25C, CDC42EP1, CDC42EP4, CDC45, CDC6, CDC7, CDCA2, CDCA3, CDCA4, CDCA5, CDCA7, CDCA7L, CDCA8, CDH23, CDH24, CDH6, CDK1, CDK14, CDK17, CDK2, CDK4, CDKN1B, CDKN2C, CDKN2D,
CDKN3, CDR2, CDT1, CEMIP, CENPA, CENPE, CENPF, CENPI, CENPK, CENPM, CENPN, CENPO, CENPP, CENPQ, CENPU, CENPV, CENPW, CEP128, CEP131, CEP152, CEP170, CEP20, CEP295, CEP41, CEP55,
CEP57, CEP78, CEP97, CFH, CHAF1A, CHAF1B, CHCHD3, CHD3, CHD4, CHEK1, CHORDC1, CHRNA5, CHSY3, CHTF18, CIP2A, CISD2, CKAP2, CKAP2L, CKS1B, CKS2, CLASP2, CLDND1, CLN6, CLSPN, CLU,
CMC2, CMSS1, CNOT9, CNRIP1, CNTNAP3, CNTRL, COASY, COL16A1, COL25A1, COL3A1, COL5A3, COL6A3, COL7A1, COLEC11, COPS3, COQ2, CORO1C, COTL1, CPAP, CPNE2, CPNE7, CPSF2, CPSF6, CPXM1, CREB3L2,
CRIM1, CRISPLD1, CRLF1, CSE1L, CSRP1, CTBP2, CTDSPL2, CTHRC1, CTNNAL1, CTPS1, CUL3, CXCL12, CXCL8, CYGB, CYP2S1, CYRIB, DARS2, DAZAP1, DBF4, DBF4B, DCAF15, DCK, DCLRE1B, DCP2, DCST2,
DCTPP1, DDAH1, DDAH2, DDIAS, DDX10, DDX11, DDX18, DDX39A, DDX39B, DDX51, DEF6, DEK, DENND11, DENND2B, DENND4B, DENND5B, DEPDC1, DEPDC1B, DEPDC7, DERA, DERPC, DGKD, DGUOK, DHDDS, DHFR,
DHRS4, DHX9, DIAPH3, DIMT1, DIO2, DIRAS3, DKC1, DKK1, DKK2, DLGAP5, DLX1, DNA2, DNAJA1, DNAJC5, DNAJC9, DNALI1, DNMT1, DNMT3B, DNTTIP2, DOCK10, DONSON, DPF1, DPPA4, DPY19L1, DPYD,
DRC8, DSCC1, DSN1, DTL, DTYMK, DUS3L, DUS4L, DUT, DYNC2I2, E2F1, E2F8, EBNA1BP2, ECI2, ECT2, EEF1A1, EEF1AKMT2, EEF1E1, EEIG2, EEPD1, EFEMP1, EFHD2, EFL1, EFNA4, EFNB3, EFS,
EHD4, EIF2B3, EIF2B5, EIF4A1, EIF4A3, EIF4EBP3, EIF4G2, ELAVL1, ELMO1, ELOVL2, ELP5, EME1, EML1, EMP1, ENKD1, EPHB6, EPS8, ERBIN, ERCC6L, ERI1, ESCO2, ESPL1, ETF1, ETS1, ETS2,
ETV4, EVA1C, EVL, EWSR1, EXOSC10, EXOSC2, EXOSC8, EXOSC9, EZH2, F3, FADD, FADS2, FAF1, FAIM2, FAM110A, FAM111A, FAM111B, FAM161A, FAM167A, FAM20C, FANCA, FANCB, FANCC, FANCD2, FANCE,
FANCG, FANCI, FANCL, FARSB, FBL, FBLN1, FBXO43, FBXO5, FEN1, FES, FGD1, FGF5, FGFR3, FHOD1, FIRRM, FKBP4, FKBP5, FLOT1, FLT1, FMN2, FMNL3, FMR1, FNDC3A, FOSL1, FOXC2,
FOXL1, FOXM1, FOXO3B, FRG1, FRMD4A, FSCN1, FST, FUS, FUT4, FZD7, FZR1, G2E3, GABPB1, GALE, GAS2L3, GATA2, GBX2, GDF10, GEMIN2, GEN1, GGT5, GINS1, GINS2, GINS3, GINS4,
GIPC3, GK, GLI2, GLO1, GLUL, GMNN, GMPS, GNG2, GPD2, GPR137C, GPRC5A, GPSM2, GREM1, GRIK1, GRK2, GSDMD, GSR, GTF2IRD1, GTF3C3, GTPBP6, GTSE1, GULP1, H1-0, H1-10, H2AX,
H2AZ1, H2AZ2, H3-3B, HADH, HAND2, HAT1, HAUS1, HAUS4, HAUS5, HAUS6, HAUS7, HAUS8, HBEGF, HDAC2, HDGF, HDGFL3, HELLS, HES5, HHEX, HHIP, HIC1, HIP1, HIRIP3, HJURP, HLTF,
HMBS, HMCES, HMGA1, HMGA2, HMGB1, HMGB2, HMGB3, HMGN1, HMGN2, HMMR, HNRNPA0, HNRNPA1, HNRNPA2B1, HNRNPA3, HNRNPAB, HNRNPD, HNRNPF, HNRNPH1, HNRNPH3, HNRNPK, HNRNPL, HNRNPM, HNRNPR, HNRNPU, HNRNPUL1,
HOXA3, HPRT1, HS3ST3A1, HSP90AA1, HSP90AB1, HSPA14, HSPA1B, HSPA5, HSPD1, HSPH1, HTR3B, HTRA3, ICE2, ID1, ID3, IDH2, IDI1, IER2, IER3IP1, IER5L, IFITM1, IFITM3, IGF2, IL11, ILF2,
ILF3, ILKAP, IMMP1L, IMPA2, INCENP, ING1, INSIG1, INSYN2B, IPO5, IPO9, IQCB1, IQGAP3, IRAK1BP1, IRF2, ISOC1, ISYNA1, ITGA10, ITGA8, ITGB3BP, ITPRIPL1, IVNS1ABP, JMJD8, JPT2, KANK2, KAZALD1,
KBTBD2, KCNAB3, KCNG1, KCNH8, KCNMA1, KCTD15, KCTD3, KDM1A, KDM2B, KHDRBS1, KHDRBS3, KHSRP, KIF11, KIF14, KIF15, KIF18A, KIF18B, KIF20A, KIF20B, KIF22, KIF23, KIF2C, KIF4A, KIFC1, KIFC3,
KISS1, KLF10, KLHL23, KLHL5, KNL1, KNSTRN, KNTC1, KPNA2, KRR1, KRT19, KRTAP4-12, LAGE3, LBR, LCORL, LDAH, LDB2, LDHB, LDLR, LENG1, LIF, LIMD2, LIN9, LIPI, LMNB1, LMO4,
LMO7, LONP1, LOXL3, LPAR6, LRIG1, LRIG3, LRP8, LRR1, LRRCC1, LSM14A, LSM2, LSM8, LTBP4, LXN, LY6K, LYPD6B, MACROH2A2, MAD2L1, MAF, MAML1, MAMLD1, MANEA, MAP3K5, MAPK8, MAPKAPK5,
MARCKS, MARCKSL1, MASTL, MAT2B, MATN2, MAZ, MBNL1, MCM10, MCM3, MCM4, MCM5, MCM6, MCM7, MCM8, MCMBP, MCUB, MDFI, MDFIC, MDK, MEAF6, MED21, MED22, MEIS2, MELK, MEPCE,
MERTK, MESD, METRNL, MEX3A, MEX3B, MGMT, MID1IP1, MIS18BP1, MKI67, MLKL, MLPH, MMD, MMP23B, MMS22L, MNAT1, MND1, MORF4L1, MPHOSPH6, MPHOSPH9, MPP3, MPZL2, MRE11, MRPL1, MRPL3, MRPL30,
MRPL37, MRPL9, MRTFB, MRTO4, MSH2, MSRA, MTHFD1, MTMR2, MTREX, MXD3, MXRA8, MYBL1, MYBL2, MYCT1, MYD88, MYEF2, MYH10, MYLIP, MYO19, MYO1D, MYO7B, MYRF, MZT1, NAB2, NAMPT,
NAP1L1, NARS2, NASP, NAV1, NBEAL2, NBPF8, NCAPD2, NCAPD3, NCAPG, NCAPG2, NCAPH, NCAPH2, NCBP3, NCEH1, NDC1, NDC80, NDE1, NDUFS3, NEDD1, NEFH, NEFM, NEIL3, NEK2, NELFCD, NEMP1,
NETO1, NETO2, NEURL1B, NFKBIA, NFXL1, NFYA, NHERF1, NIN, NIPA1, NIPSNAP2, NLGN1, NLN, NOL11, NOL4L, NOLC1, NOP53, NOP56, NOP58, NPM1, NPTX1, NPW, NQO1, NR4A1, NR4A2, NRAS,
NRF1, NRGN, NRM, NSD2, NSMCE2, NSMCE4A, NUAK2, NUCB2, NUCKS1, NUDC, NUDT21, NUF2, NUP107, NUP155, NUP35, NUP37, NUP50, NUP54, NUP62, NUP85, NUP88, NUSAP1, OBSCN, OBSL1, ODF2,
OIP5, ORAI2, ORC6, OSBPL9, OSTF1, OTUD1, OXCT1, OXR1, P3H2, PA2G4, PABIR2, PAICS, PAIP1, PAN3, PAQR4, PAQR5, PARP1, PARP2, PARPBP, PARVB, PATL1, PATZ1, PAWR, PAX3, PAXIP1,
PBK, PBX1, PBX2, PBX3, PCBP1, PCBP2, PCLAF, PCNA, PCNT, PDCL, PDE10A, PDE3A, PDE4B, PDE4D, PDE5A, PDE7B, PDE8A, PDGFA, PDGFRB, PDHA1, PDLIM5, PDS5B, PDSS1, PEG10, PFAS,
PFDN1, PGBD1, PGM2L1, PHB2, PHC1, PHF14, PHF19, PHGDH, PHIP, PHLDA1, PHLDA2, PI4K2B, PIF1, PIGU, PIGX, PIK3C2G, PIK3CG, PIM3, PIMREG, PITPNC1, PITX2, PJA1, PKIA, PKMYT1, PKN3,
PLA2G4A, PLCB3, PLCH2, PLEKHA4, PLEKHA5, PLEKHG3, PLEKHG4B, PLEKHH3, PLEKHO1, PLK1, PLK4, PLPP2, PLS3, PLSCR1, PMS1, PNPT1, PNRC2, POC1A, POC5, POGLUT3, POLA1, POLD1, POLD3, POLE2, POLK,
POLR2C, POLR3F, POLR3G, POLR3K, POT1, POTEF, PPARG, PPIF, PPIH, PPIP5K2, PPM1G, PPP1CC, PPP2CA, PPP2R5C, PPP5C, PPY, PRC1, PRDM16, PRDM8, PRELID3B, PRG2, PRIM2, PRIMPOL, PRKAG2, PRKAR2B,
PROZ, PRPF19, PRPF38A, PRPF38B, PRPF40A, PRPS2, PRPSAP2, PRR11, PRR16, PRXL2A, PRXL2C, PSIP1, PSMC1, PSMC3IP, PSMC6, PSMD14, PSME3IP1, PSMG2, PSRC1, PTBP1, PTGER2, PTGER4, PTGES3, PTGS1, PTGS2,
PTMA, PTN, PTP4A2, PTPN2, PTPRB, PTTG1, PUM3, QSER1, QTRT2, RAB15, RAB23, RAB31, RABGGTB, RACGAP1, RAD18, RAD21, RAD21L1, RAD51, RAD51AP1, RAD51D, RAD54B, RAD54L, RAI1, RALGPS2, RAMP1,
RAMP2, RAN, RANBP1, RAP1B, RAP1GAP2, RARG, RB1, RBBP4, RBBP7, RBBP8, RBL1, RBM12, RBM14-RBM4, RBM17, RBM3, RBM38, RBMX, RBP1, RBPMS2, RCC1, RCC2, RCL1, RECQL4, REEP4, RELN,
RFC2, RFC3, RFC4, RFC5, RFLNB, RFX1, RGS17, RGS2, RHNO1, RMI1, RNASEH2A, RNF138, RNF2, RNF26, RNPS1, RPA3, RPL39L, RPL5, RPS2, RPS23, RPS4X, RRM1, RRM2, RRP15, RRP9,
RTKN2, RTTN, RUMY1, RUMY2, RUNX3, S100A4, SAAL1, SACK1D, SACS, SAE1, SAP130, SAP30, SAPCD2, SART3, SASS6, SCARA3, SCARF1, SCD, SCLT1, SCLY, SCML1, SDF2L1, SEMA3A, SEMA3D, SEMA4C,
SENP1, SENP6, SEPHS1, SERPINB9, SESTD1, SET, SF3B3, SFPQ, SFRP1, SGO1, SGO2, SH3BP1, SHCBP1, SHMT1, SIM2, SINHCAF, SIRT1, SKA1, SKA2, SKA3, SLBP, SLC25A15, SLC25A2, SLC25A21, SLC25A29,
SLC25A5, SLC25A6, SLC26A6, SLC35F3, SLC35G2, SLC36A4, SLC37A4, SLC38A2, SLC3A2, SLC43A3, SLC45A3, SLC5A6, SLC6A15, SLC71A2, SLC7A11, SLC7A2, SLCO3A1, SLF1, SLTM, SMAD6, SMARCA2, SMARCAD1, SMARCB1, SMARCC2, SMARCE1,
SMC3, SMC4, SMCHD1, SMCO4, SMTN, SNED1, SNRNP27, SNRNP40, SNRPA, SNRPA1, SNRPD2, SNRPE, SNTN, SNW1, SOCS2, SOCS3, SOCS5, SORBS3, SOS1, SOX11, SPA17, SPAG5, SPAG9, SPATA13, SPATS2L,
SPC24, SPC25, SPDL1, SPHK1, SPIN4, SPINDOC, SPMIP4, SPNS1, SPON2, SREBF1, SREK1, SRGN, SRP9, SRRT, SRSF1, SRSF10, SRSF2, SRSF3, SRSF4, SRSF7, SSBP3, SSRP1, SSTR1, SSX2IP, ST6GAL2,
STAG2, STAMBPL1, STAP2, STC2, STIL, STIP1, STK17B, STK26, STK33, STK39, STMN1, STMN3, STOML2, STRN4, STX1A, STX2, SUCLA2, SUCLG2, SULF1, SULT1C4, SUMO2, SUPT16H, SUPT20H, SUV39H1, SUZ12,
SV2A, SYNE2, SYNJ2, SYTL4, TACC3, TAF9B, TALDO1, TARDBP, TBC1D31, TBC1D4, TBX18, TBX2, TCEAL8, TCERG1, TCF19, TCF7L1, TCF7L2, TDP1, TEAD2, TECR, TEDC1, TEDC2, TELO2, TENM3, TFAM,
TFDP1, TFPI, TFPI2, TGFB1, TGFB1I1, THAP11, THAP12, THOP1, TIFA, TIMCC, TIMELESS, TJP2, TK1, TKT, TLE4, TLNRD1, TM4SF1, TMCO6, TMEM106C, TMEM109, TMEM132A, TMEM237, TMPO, TMTC4, TNFAIP2,
TNFRSF1B, TNS2, TOM1L1, TONSL, TOP1, TOP2A, TOPBP1, TOX, TPM3, TPM4, TPP2, TPX2, TRA2B, TRAF5, TRAIP, TRAP1, TRERF1, TRHDE, TRIM16, TRIM28, TRIM55, TRIM59, TRIM6-TRIM34, TRIM62, TRIP13,
TRMT10C, TRMT11, TROAP, TSEN15, TSKU, TSPOAP1, TTC21B, TTF2, TTK, TUBA1B, TUBA1C, TUBB, TUBB3, TUBB4B, TUBGCP3, TWIST1, TXNRD1, TYMS, U2SURP, UBA2, UBASH3B, UBE2C, UBE2D3, UBE2E3, UBE2J1,
UBE2S, UBE2T, UBL4A, UBR7, UCHL5, UGDH, UHRF1, UQCRC1, USP1, USP11, USP13, USP32, USP39, UTP18, VANGL2, VAPA, VASP, VBP1, VEGFC, VGLL3, VRK1, VWA1, WASF1, WBP11, WDHD1,
WDR12, WDR36, WDR4, WDR62, WDR76, WDR90, WDR91, WEE1, WIPF1, WWTR1, XBP1, XPO1, XRCC1, XRCC2, XRCC3, XRCC5, XRCC6, YEATS4, YRDC, YWHAE, YWHAH, YWHAZ, ZBTB2, ZBTB9, ZC3HC1,
ZCCHC10, ZDHHC2, ZDHHC6, ZFHX4, ZFP36L2, ZFP69, ZFTA, ZFYVE16, ZNF267, ZNF331, ZNF362, ZNF367, ZNF488, ZNF506, ZNF639, ZNF655, ZNF689, ZNF711, ZNF714, ZNF83, ZWILCH, ZWINT

Gene set: GSE110268_2_v_3_foxd1_human
ntc msc /variation non targeting control human mscs vs foxd1 msc /variation knockdown human mscs (RummaGEO, )
Study: GSE110268
Link: https://rummageo.com/term-search?q=GSE110268
